Organism: Homo sapiens
Source: KEA3, L1000FWD kinase drug targets library
Content: genes that change under drugs that target the kinase (L1000)

Genes (417):
TNIK, DUSP3, AKAP13, SGK1, INHBB, FADS2, RCBTB2, GUSBP3, SCARB1, TNFAIP3, IRF6, SCPEP1, SEMA3F, FOLH1, MYO6, LMO4, MAPK8IP2, MT1F, HOXC6, GLS, PCSK1, ELL2, TMEM39A, BMP7, MCTP1,
TNS1, CAPN6, CCN2, APOD, OSBPL3, TFPI, THBS1, SLC26A2, MAST2, MYOF, KDM5D, TSPAN3, IGF2BP3, LAPTM4B, ADRB2, EFNA1, OSBPL1A, GLRX, GNAS, ROBO1, PHGDH, TP53I11, CP, WDTC1, MMP12,
VCAM1, CST3, ELANE, MUC16, EBP, CYP26B1, PPP3CA, KCNS3, QPCT, PEG3, VCAN, LARP1, TSPAN1, NRN1, SLC7A5, TIMM13, ARMCX3, INSIG1, WT1, PIP, POLR1E, SPDEF, LHFPL6, SLC35F2, PPM1A,
COL14A1, TLR4, SNCA, TPM2, MAN1C1, FOXO4, NEU1, LRP8, KANK1, NPM3, ELOVL6, NUPR1, RGS1, TTC3, MT1HL1, MYO1B, FST, ATP1A2, GABARAPL1, SOCS2, KBTBD11, FEZ1, FDPS, BST2, NEBL,
FCGBP, SLC39A8, AVIL, COL5A1, RELB, KRT5, TNFRSF11B, EIF4EBP1, ANK3, EIF1AX, SERPINA5, TFRC, BCAT1, CYTIP, CDC42EP3, IGFBP3, HOMER3, PTGER2, TMSB15A, DYNLRB1, NRCAM, TMEM97, ZMAT3, AKR1C2, DLEU1,
JAG1, XPOT, MTMR11, SHMT2, LPIN1, ADGRF5, MT2A, SORBS3, CCNG2, UTP14A, DEPTOR, GRN, GPX1, F2RL1, RDH11, SFRP1, DLK1, CLDN5, SQLE, SERPINB5, ALDH5A1, CTSG, TCF4, HMG20B, MAOB,
MAFB, MARCHF8, FOXC1, HSPA4L, CLDN7, CCL2, SLCO4A1, TEAD4, SERPINF1, COLEC12, QPRT, SERPINA1, CES2, TP63, MDK, CXCL10, ANXA1, MT1X, H1-10, GPRC5A, AHNAK2, APLP2, NSDHL, MYH10, ECM1,
CAPNS1, NFE2L3, REG3A, MSMB, TACSTD2, EPRS1, CEACAM6, CEP68, SLC27A3, LIPG, BCL2A1, TNFSF10, FOXA1, C7, RBM6, COBL, PINK1, IRS2, SCGB1A1, PUM3, YPEL5, MMUT, FADS1, RIPK2, SELENOP,
XIST, IDI1, SYT17, FABP4, CRIM1, EIF3M, CFD, VLDLR, CAPN2, BNC2, NBL1, PRKCD, AKAP12, UCHL1, SST, PIK3R1, ZSCAN18, PROM1, SCAND1, SLC4A4, CDC42, CDK4, IGKC, FAS, MXI1,
ACKR3, ZDHHC11, DHX9, DIRAS3, THBD, DST, BTK, CD24, TAF1D, COL15A1, FOLH1B, PLAGL1, PNN, LSS, SLC2A10, ME3, MPC2, GYG2, GBP2, IGF1R, HMGCR, LIF, SRD5A1, RGS5, P4HTM,
RPL10, SCG5, TGFBI, KLK3, CXCL8, KLK2, SOD2, CITED2, GAS2, COL11A1, ZFP36L1, AHNAK, CBR3, MMP7, RAPGEF2, NETO2, YARS1, SLC7A1, ELAVL3, BCL6, SNN, MARS1, ECHDC3, CFB, TNC,
CXCL5, CDC25B, RGS2, TMEM45A, SOX11, MME, RYR1, EPCAM, MKNK1, SOCS1, HPGD, ITM2A, IDO1, ANXA11, STEAP1, HEPH, UCHL3, CDK19, NEDD4L, SCGB2A2, CLDN8, ABHD2, MAOA, CYP51A1, CD320,
FXYD3, NDRG1, EPAS1, HSPA6, ERBB4, GYG1, MOXD1, RB1CC1, TMEM158, EEF1D, EIF5A, MYH11, LBH, ELK3, GOLM1, JMJD6, TGFBR2, SEPTIN6, RAP1GAP, YWHAE, FCGR1BP, CCND1, HMGCS1, F3, AZU1,
AQP3, FOXG1, SYNM, LANCL1, GBP1, HGSNAT, PRSS23, CRISPLD2, MEOX2, IFRD1, SCD, NDUFV2, GEM, AKR1B10, BIRC3, NKX3-1, ACLY, NPEPL1, MMP19, GREM1, TAGLN, GATA2, IL1RN, HEY1, MBNL1,
ATF3, PLEKHB1, CLCA4, SLC39A14, CALML3, MPO, HS2ST1, BTG3, TOR1A, ACTG2, SRGN, WARS1, STK39, ZNF91, PSAT1, SAMSN1, AZGP1, PLXNC1, CCL20, MEIS2, DDIT4, ENO2, PDGFC, CXADR, SPON1,
ISG15, ALDH1A3, TIMM9, FBLN2, SLC5A6, MT1G, RAB20, STAP1, SIX1, GCH1, CCL21, BAX, MSMO1, MTHFD2, PON2, PNP, STXBP6, SLC39A6, VDR, ASNS, SETD5, COL16A1, CD99, FERMT1, SKIC8,
TBL1X, ACTA2, DMD, BEX4, KCNK3, LDLR, PLA2G2A, DHCR7, CLU, PDP1, ARHGAP29, HAND2-AS1, MT1E, SOX9, MT1H, CCL4, LAMB1

Set: AKT1.GSK3B.PRKCA.PRKCB.PRKCD.PRKCG CPC014 VCAP 24H:BRD-K79404599-001-03-6:10
